ZNF417
Homo sapiens, CM4AI KOLF21J CRISPRi Gene Perturbation Atlas, Harmonizome

Up-regulated genes (252):
DCPS, TMEM132E, SAA4, PCSK1N, ITGBL1, DIPK1A, GPR37L1, GH1, FAM110B, DNAJC12, SIDT1, IL31RA, DEMA1, MAGEA2, GALNT9, MGAM2, ATP1A4, RHOXF2, PROP1, MFAP5, LINGO3, DAO, HMGCLL1, LOC124906010, BZW2,
THEMIS, LYLDT1, SGCG, HSFX3, RGS4, CLEC2A, ABCG5, CEP295NL, LCNL1, SMIM47, OR52A1, SPARCL1, TRIM32, NBEA, DNAJB11, TEX13C, LMNTD1, OCM, KRT23, KIRREL3, MAGED4, FRMD6, STX11, TMED1, COPS3,
GPR62, MYH6, BMP5, TARDBP, POF1B, PSCA, GPR61, PTPN7, CYP26C1, SLC28A2, TSPAN32, APOA5, MINDY4B, EDAR, CELA3B, ATP4A, BCL9L, TBC1D3, LVRN, OR2A7, RMND1, CABCOCO1, PPBP, S100P, SCGN,
CDC20B, ALDOB, OR3A1, SIM2, TOMM20L, PSG3, HCRT, MMP17, FXYD2, ACR, CRX, SMC1B, PSD2, IMMT, DIRAS3, TACSTD2, PCDHGA2, EVI2A, ZNF396, ASTL, COX7B2, CALR3, EDN3, CPLX4, TEKTL1,
VGLL2, MAT2B, ACER1, MLC1, VWA5B2, SQOR, THAP2, SEMA6B, ERN2, IL40, SLC22A9, TARM1, TCF23, VSX2, AQP4, CD33, MAFA, RPA4, RHEX, MYPN, CLEC12A, MSLN, FETUB, HES3, ZNF274,
GLYATL1B, CLEC14A, PHOX2A, MOV10L1, LIPF, HTR3C, CPHXL2, KCNK4, AKAIN1, PDCD1LG2, DLX3, UPB1, MED28, DRC7, TCN1, CPLX3, GPR85, GOLGA8Q, SCNN1G, FAM78A, RSPO1, CRYBB3, NWD2, ERVW-1, GLT6D1,
STAT1, CASTOR2, MMP10, CD226, NYX, ANKRD33, SCAND3, DIRAS2, PCDHB1, SLC51B, OR2F1, CSNK2A3, WFDC8, HES4, ARMCX5-GPRASP2, WNT7B, TMEM139, RNF24, GALNT15, P4HA3, ADAM20, SPACA9, RUFY4, KRT15, TFEB,
INSM1, LRRC43, ABRA, MYOM3, SRP9, UBE2NL, LAMP5, ZAR1, CETP, GALR3, SLCO2B1, ANKRD30A, ANXA10, HMGCS2, CHRNG, DNAAF1, CD300A, TMPRSS4, ERVV-2, RNASE11, CYFIP2, SRRM5, RFPL2, TBX15, TMPPE,
GBE1, ISL1, PAX3, SLC43A1, GPRIN1, RHOBTB2, SUPT7L, EPCIP, RBM24, NKPD1, ZUP1, CLCN7, CELF3, ITGAE, GHRH, FCMR, PTH2, NNMT, GGT6, RNF113B, FGF10, GOLGA6L4, TMEM121, CCDC3, MMP12,
C1QTNF9, GJC2, TGM7, ZNF648, TMC3, ZNF593OS, OR6N1, SLC30A4, ARMH2, TRIM31, CCL3L3, ABCB1, LRRC25, PPP1R14A, SAP130, RBM4B, FAM90A1, IFNE, CD1D, GRIN3B, SST, CD80, FAM151A, POSTN, APOL3,
SH2D4B, GIPC3
